Gene list: Dexmedetomidine_SW 1271
Species: Homo sapiens
Database: Harmonizome dataset Tahoe Therapeutics Tahoe 100M Perturbation Atlas
Description: Dexmedetomidine perturbation in SW 1271 cell line (Tahoe Therapeutics)
Set type: drug perturbation
Association: gene-drug perturbation associations by differential expression of gene following drug perturbation
Measurement: gene expression by RNA-seq

Increased expression (100):
VIM, GAPDH, TRIO, HNRNPH1, NAP1L1, TMSB10, SDC4, HSP90AA1, SMYD3, PTMA, MKI67, NAV2, AHNAK, PABPC1, HNRNPA2B1, NUCKS1, GNAS, TPT1, RPS3, EEF2, TOP2A, IMMP2L, PDE8A, TAF1D, MBD5,
SMAD3, PHF20, TPX2, INTS6, ASPM, RPL12, ANKRD11, RNF213, PRRC2B, FTL, ECT2, RPL23, CENPF, TBC1D5, PPP6R3, VMP1, NACA, RPLP2, MED13L, RPL37, RPLP0, OSMR, SRRM2, TNRC18, SH3KBP1,
RPL4, BZW1, RPS21, MAP3K20, CXCL8, RPS8, TUBB4B, IFIT3, ARHGAP5, SKP1, SEPTIN9, RPS20, ATXN2L, BICD1, HMGA2, LPP, CD59, RPS12, SCAPER, LOC112694756, RPL32, TM4SF1, DST, PRRC2C, GALNT2,
BCAS3, IFIT2, PGK1, TAF7, CEP250, RPS17, RSF1, C6orf62, CLIP1, SCD, RPL26, KIAA1328, DLGAP4, LRRFIP1, CKAP5, SMC4, TNPO1, H3-3B, RPLP1, SERPINB6, RRBP1, ABL1, RACK1, RPS15, VCL

Decreased expression (100):
ERO1A, PLOD2, FNDC3B, ESYT2, IGFBP3, NDRG1, HILPDA, RBM25, ATXN1, ADM, PDPK1, RAB2A, KANSL1, GPC6, FTH1, AHCTF1, DTNA, TENT2, SETD5, FAM13A, MAP3K2, ERBIN, ACTR2, KCNMA1, FNDC3A,
P4HA1, UACA, RASA2, SASH1, TBC1D23, YY1, FNIP1, ZCCHC7, USP3, PAFAH1B1, CNOT2, EFNA5, LDHA, ATP13A3, REV3L, COLEC11, SEMA3A, FLNB, ANXA2, MAP4K4, TNFAIP3, PBX3, TIPARP, KCMF1, BMPR2,
HIVEP1, JMJD1C, NHSL1, SPAG9, SPATS2L, CBFA2T2, NR3C1, DHX15, NGLY1, GOLGA2, QKI, MAP4K5, ELF2, CCNL1, MARK3, SLC35F2, MYADM, CEMIP2, MTCH1, IQGAP1, C1D, RNF24, MMAB, SMAP1, MEIS2,
B2M, PDE10A, CD2AP, MAP2K5, RYBP, CAPRIN2, TRPM7, IGF2BP2, PCNX1, BRWD1, DCBLD1, DHX36, ADAM17, UBA6, MAP1B, SERPINE2, ZNF207, UBP1, TSC22D2, FN1, MAPK1IP1L, MAP4K3, GRK5, PCMT1, TRRAP
